Organism: Homo sapiens
Source: Harmonizome dataset CM4AI KOLF21J CRISPRi Gene Perturbation Atlas
Set type: gene perturbation
Association: gene-gene perturbation associations by differential expression of gene A following perturbation of gene B
Measurement: gene expression by RNA-seq

Increased expression (207):
IRX5, SPINK13, S100A5, SLC28A3, ACER1, HTRA4, PTGER1, SPRR2A, TAL2, GPR26, CCL3L3, OPRL1, LMNTD1, XCL1, DAPP1, TM4SF20, TAS2R19, PRDM16, SLC39A12, OR6B1, ANKRD30A, TSSK1B, CD34, R3HDML, HBG2,
NPR3, CYSRT1, SCEL, RXRG, THEMIS, AIPL1, C2orf78, HLA-DPA1, PTGS2, NCF1, MYEOV, LRRC70, C1QL4, KLHL33, MTNR1B, PRB4, C3, CLDN2, PTGDR2, VSX2, WNT11, DSG1, SIM2, CLEC17A, NR0B1,
BHLHA9, SBK3, CST11, LTA, DYNLRB2, ADIPOQ, TNFRSF6B, SCGB3A1, SPINK6, CD14, HEATR9, IGFL2, OR52H1, WDR87, CHRND, ZNF503, VTN, NYAP2, PDE6H, TBX3, ROPN1B, GOLGA8K, DSC1, BCO1, APOC2,
NPBWR1, GNG5B, H2BW2, PTGIR, CTAGE9, THTPA, H1-8, OTC, POF1B, LRTM2, NXNL1, DNAJB13, SEC14L3, NOTCH2NLB, ZNF596, FAM90A11, EVI2A, SLC18A1, ZNF831, LAMB4, TSPAN19, LY6S, PENK, NT5C1B, LYZ,
SLC17A8, ZC3H11D, MEPE, TEX50, ASTL, GAGE10, KCNK4, GUCY2D, GMCL2, RHAG, GCM1, STMND1, ACKR1, MT3, RP1, DEFB134, PRRX1, NLRP3, PF4V1, OR1B1, AMDHD1, FCAR, PTH1R, TFAP2A, RTN4RL1,
MBOAT4, PADI6, ASAH2, CMTM5, SERPINC1, LGALS4, IDI2, PGF, CHD1, SEPTIN11, ZNRF3, ABCC10, CACUL1, CXCL1, MGAT4A, GRIPAP1, A4GALT, SAV1, VBP1, CASZ1, TMEM204, ZNF260, PRELID3B, GABRB3, ATF7IP,
NAAA, GATC, PNLIPRP1, SPMIP10, TBC1D8B, MEGF6, MBNL1, POU3F2, MGAT4C, ORC2, DROSHA, CIMAP1D, RNF152, OR9Q1, SLC71A1, LMOD1, VPS33A, CACNB1, ENOX1, NXN, ESR2, FBXW2, SEC24D, JAZF1, WDR13,
SNAP23, ACVR1B, ELOVL5, MYH9, ENPP2, STAT1, RAC2, ADPRHL1, MCCC2, RERE, NRG4, CBX2, GALE, NLRP7, SCARA5, XKR8, RTL10, MVK, PIH1D1, PRRC2B, PACRGL, EML6, ZNF335, FOXM1, NPC1,
LIN28A, EMC1, ADIPOR2, SLC25A14, TMEM50B, CDK9, JADE2

Decreased expression (120):
IFI16, CACNA2D4, KLHL35, TMEM256, BBS5, SERPINE3, ADRA2A, LMNTD2, GRIN1, ATP10B, NOS2, NPIPA8, GALR2, PPP1R3C, CD86, LAMP5, CLEC20A, IL12A, SMIM22, CNTF, S100A1, TRIM73, SLC25A45, GPRASP3, DYNAP,
TACR2, TUBA3D, WEE2, TSSK6, GPR55, SLC46A3, BSND, PPBP, UGT1A8, HGD, NLRC3, CCDC27, SPATA31H1, FCER1G, CNGB1, KLF4, GOLGA8H, GLOD5, ITGAM, PKHD1L1, SSC5D, SYNE1, RPL29, GGCX, COQ4,
PPP1R42, SRRM4, THYN1, TPT1, DEK, RPS2, SPATA7, TCEANC, KCTD15, FGFR3, HEBP2, SCN2A, LSM7, SNRPG, ARMCX5, NT5C, RRP12, ZNF33B, SETD5, GATAD1, HSP90AA1, GRHL3, COMT, RIOK1, IFI35,
RPS28, C17orf107, LAMTOR1, TMEM64, MRPL13, POMGNT1, CSDC2, DCDC2B, NBPF8, HSD17B1, ZNF492, ZNF396, DRICH1, MEI1, B9D2, VGLL4, CTXN1, MAP3K9, ERBB4, RPSA, FAU, OXCT2, ACVR1, PEBP1, HMGA2,
CIAO2A, ETFA, KDELR2, CAPN15, TOMM22, PRCD, TBC1D31, RPS8, EDC3, CNIH2, TAB3, RPL18A, CYFIP2, NSMCE2, RTTN, MRPL27, SRA1, EML2, MGLL, ME2

Gene list: SYT6
synaptotagmin VI. The protein encoded by this gene belongs to the synaptotagmin family. Synaptotagmins share a common domain structure that includes a transmembrane domain and a cytoplasmic region composed of 2 C2 domains, and are involved in calcium-dependent exocytosis of synaptic vesicles. This protein has been shown to be a key component of the secretory machinery involved in acrosomal exocytosis. Alternatively spliced transcript variants have been found for this gene. [provided by RefSeq, Dec 2011] (NCBI Entrez Gene Database, 148281)
